Organism: Homo sapiens
Source: Harmonizome dataset Tahoe Therapeutics Tahoe 100M Perturbation Atlas
Set type: drug perturbation
Association: gene-drug perturbation associations by differential expression of gene following drug perturbation
Measurement: gene expression by RNA-seq

Increased expression (100):
DTNA, HSP90AA1, TRIO, NABP1, COPB1, FRMD6, SPTAN1, SMURF2, CAPRIN2, ABL2, RPL35A, PALM2AKAP2, CREB5, GFPT1, ARHGAP29, STARD13, TAF1D, MAN2A1, KDM3A, GADD45A, ASAP2, PBX3, TUT7, TLE4, CDH4,
ARF4, LPIN1, TUBB, SGO2, ERN1, INTS6, UBXN7, PTGES2, HNRNPH1, PTP4A2, LARS1, DDX10, TXNRD1, ASPH, RAB1A, BICD1, ANKRD1, HDAC9, ABTB2, TSC22D2, SSR3, RRAS2, EXT1, FAM53C, DNM1L,
SNAPC1, AFAP1, DNAJC25, GPSM2, CAVIN1, UBB, ZBTB43, LYSMD3, SYNGAP1, UGGT2, ZEB1, CLIP1, SUCO, PTTG1, GNAI3, SUB1, TTC14, GPR75-ASB3, PPP1R10, NPC1, G3BP1, FRMD4A, HBEGF, EIF4G2, RAP1A,
MICAL2, PPFIA1, GABARAPL2, SLC4A7, RPL27, EEF1D, SLC35F3, ANKMY2, SECISBP2L, APLF, NSA2, SCFD2, PPM1G, SMARCE1, ZBTB21, IL31RA, SH3D19, PRR11, MIS18BP1, ETV5, WDR26, MACF1, PDHX, TUFT1, EFL1

Decreased expression (100):
GAPDH, VIM, FNDC3B, TMSB10, PTMA, ZC3HAV1, LDHA, PLOD2, PKM, CD44, DST, ERC2, PRKCA, HIVEP2, PHLDB2, SERPINE2, ZMYND8, BIRC3, FTH1, UACA, RAD51B, LRRFIP1, ZBTB20, IGFBP3, BASP1,
ANKRD11, ENO1, LOC112694756, HSP90B1, POTEF, TBC1D8, TANC2, PHF20, MAP4K4, AKAP13, SMYD3, CTNNA1, RORA, RIGI, NDRG1, PRR16, IGF2, ASH1L, FMNL2, ANGPTL4, FAM3C, NT5E, MAP3K2, UBC, N4BP2L2,
DSCAM, CNOT2, ATM, ATXN1, MKLN1, OSMR, IGF2BP3, PITPNC1, SEMA3C, IFIT2, AHNAK, SOD2, ERO1A, DNER, TPT1, MTHFD1L, ATG7, RTN4, ANKRD28, SREK1, SVIL, IFIT3, PNISR, VMP1, NAP1L1,
SH3KBP1, SPAG9, DYNC2H1, EGR1, PNRC1, HSPA5, BMPR2, RSF1, IMMP2L, ZNF292, EFNA5, NR3C1, ERC1, NCOR1, TCF12, PCCA, MARCKS, SEMA4B, ITGA2, ANKHD1, MAP3K5, CD55, B2M, HNRNPU, ANO6

Gene list: Vinblastine (sulfate)_SW 1271
Vinblastine (sulfate) perturbation in SW 1271 cell line (Tahoe Therapeutics)
